PRKX knockdown 96h MCF7
Homo sapiens, Enrichr library L1000 Kinase and GPCR Perturbations

Set type: genes differentially expressed after knockdown, knockout, mutation or overexpression of the named gene
Resource: https://clue.io/

Up-regulated or higher (300):
COQ8B THRA GPR68 MAP3K19 PDLIM4 CRYZ GDF9 GHRHR RPS3A GTF2A1 SARDH BMP8B MTG1 SLC6A7 KCNJ10 GNRH2 SYNGR1 SLC25A14 IL3 PPP1R13L GPR85 EPB41L4A-DT ZMAT5 NPR2 RXRG
NCAPH2 ZBTB24 LOC220077 APOO ZBTB14 HDLBP PLA2G1B LCN1 ADRA1D PPY2P ISCA1 ME3 NOTCH3 RPL7 CDX4 RBM28 C2CD2 VEZT LRRTM2 RHOBTB2 ABHD8 CEP43 GOLGA6A TNFRSF14 MAFK
SLC24A2 DCTN6 MYO1C FAM86C1P TAF1B FBXO40 CELA3A OXT QSER1 PPARG MCOLN1 MMP1 HOXA6 VPS26A TSPYL1 MYBPC2 ZPR1P1 ANGPTL7 GALR2 TBX10 APEX2 SETD5 RGS2 GGCX OR2F1
B9D2 SRM KRT17 PACSIN3 CRYBG2 LGI2 KLC2 LOC647070 SLC26A1 SSTR1 MOSPD2 NECTIN1 SSTR5 HOXB9 PAICS CABP2 KIR3DS1 POU4F3 GABPA XYLB CHRM3 CGREF1 SLC6A11 GRWD1 IRGC
RBP4 CLDN14 FGF8 RAI1 SLC38A12 ZNF484 FOSL2 IFT38 HRC SRBD1 ATXN7L1 UBL4A SEC14L3 RPL23 RFX1 KAT2A CFAP74 MCF2 GLRB IL9 RPS2P45 ALG13 MUSK FOXD3 MRTFA
VPS11 WDR45B TUBGCP5 LOC100506168 LOC100130741 THAP3 HES2 VPREB1 DUX4L8 TOMM22 SAFB AP1S1 HOXD9 ANGEL2 CBX8 HCG9 RTCA RAVER2 MMD HCRTR1 PSMB8 ZNF518A TLE6 SEC23B WDR25
CSH1 FEZ2 SCNN1D DTX2P1-UPK3BP1-PMS2P11 ASCL1 CD84 H2AC18 THPO SEC14L4 H4C7 EEF1A1 INSL3 TEX11 ISG20L2 CTAGE11P CARD10 COL11A2 PLEKHG3 MGC12488 EIF3M IQCK YIPF2 RPS15 ASH1L EED
DPY19L1P1 SLC1A4 TSC22D4 SNX2 GCHFR SNRNP27 GUCA1A OXA1L AKAP13 POLR3G NCAM2 CCDC70 CCZ1 ABCC9 PCDHGA11 MIP KCNH1 ZNF35 EIF4E TECTA CCDC85B CSH2 SOX1 PI4K2A BMP6
C5AR2 FPGT FCGR1A TAF7L PCDHA5 LRCH1 MSRA PRDM5 MRNIP PPP1R37 IKZF4 MRPL40 MRPL44 MED6 HDAC2 KRT13 ARSF FOXD2 PGK2 MPIG6B P2RX3 HR44 FANCG TRAV8-3 MARF1
OPN1SW ESRRG ASCL3 BAG2 RARB HTATSF1 NOP16 H1-1 EIF3I ZBTB7B CSF2RA SP4 MAU2 KLF3-AS1 PSME3IP1 PDHX CDC42EP1 MACF1 HOXA5 ZSWIM1 ICAM3 NUP160 NOS1 PAQR6 RPS18
SHCBP1 ZC3H7B KCNQ4 SMIM14 NPRL3 GABRA2 RPS6 USP29 PARG GINS1 ME2 XPNPEP3 DDX49 UTP14A MGAT5 CCNA1 PPIA GFOD1 MCHR1 ZNF780B PPP2R5A RRP8 RASA3 HPR ZNF451
HSPA9 RPIA CTAG2 SLC25A17 TIAM2 CSE1L ZNF343 PLEKHA8P1 ATP2C1 FLCN CA5BP1 CDH20 ST8SIA2 RPS10 SUV39H1 RFXAP CD82 SERPINB13 SLC5A12 ETV2 RPLP0 ERCC2 OR11A1 SCIN KRT19P2

Down-regulated or lower (300):
HNRNPUL2, FBXW7, RNF41, PDZD7, IFNA14, PLLP, LMAN1L, ELF4, ATG9A, LOC441601, DEFA6, TRMT9B, CLSTN2, TMED5, ALDOB, HGFAC, OTUB2, SRD5A1, PCMT1, WASL, MPHOSPH9, CD3G, A1CF, MGAT4B, USP39,
ADRA1A, ABO, NTM, SAA4, ZNF197, NIN, CRYBB2P1, CHD1L, DLK2, MAP4K5, AGL, LINC00260, NIT2, PGM5, RRH, USP19, TRMT13, MYRF, EIF4G1, IFNA10, GSE1, LCMT2, DUSP14, JPT2, MORC3,
GRIN2B, PCBP2, SOS2, TMEM238L, CNTFR, GRM5, SIT1, CNDP2, C8B, KCNAB1, SUPT6H, SLC19A2, CPT1A, ALDOC, RFX3, CYTH3, NEIL1, TTLL3, PARP6, TNFRSF11A, PRKACG, TCP11, KLHL18, SLC10A3, RTF1,
NECTIN3, TTC3, VIPR1, MAP3K3, PRPH, SHPK, NDUFS2, CCDC30, PHLPP1, F10, POLM, ZNF41, CEMIP2, CENPB, NR2C1, STAT5B, CRTC1, ALDOAP2, TRIP4, VPS9D1, RPS29, YY2, APOE, GDF3, ERC2-IT1,
CTNNAL1, SIGLEC5, ADGRF1, SLC17A4, BTD, MTERF4, ARHGEF2, PDE1C, L1CAM, OR1A1, TRAK2, FHL3, TOGARAM1, MS4A5, TAAR2, USP53, ADAM20, KLHL20, C4BPA, SGCB, TUBA8, HACD1, RHO, ESRP1, MUC16,
CPS1-IT1, APOC4, TUBB6, DAZAP2, TSPY1, TERF1, PPP2R5E, GNL3LP1, GABRA5, F2RL3, VIPR2, TAS2R4, TBC1D8, PDE9A, CARS1, B3GNT3, PSMC3, NSUN7, PCDHA3, SHCBP1L, TMEM109, HRH3, UTY, ZMYM4, AGTPBP1,
STUB1, HSD17B11, LINC00574, OR12D3, NOP14-AS1, IGLL1, MYEF2, SEMA3C, USP49, FAM20B, ESD, NOS3, FNDC4, PRSS1, ZMYM2, CCDC177, TSG101, PGRMC1, TMLHE, GAS8-AS1, KMT2D, FAM186A, P4HB, FABP2, ARMCX2,
OSBP2, KCNQ1DN, RAB4B, ARPP19, PHOX2B, SLC25A38, PDXDC1, ITGB5, CER1, HTR3B, CNOT2, S100A4, AHNAK2, RS1, ASIC1, KCNC1, IFNA4, SETD4, RPS6KA6, PRO2012, AMPD3, MICALL2, GPR135, PIGQ, RND3,
IFT46, C6orf15, NCOR1, CDKN2B, PDGFB, KCMF1, NRXN1, NSF, TBR1, C13ORF41, BPI, TTTY14, POM121L2, FBXO21, CISD1, NKAIN1, GRIK5, HSF1, ANKRD53, BTC, CHMP4A, TCF3, INSIG1, IGSF9B, CADM4,
PDIA4, ZNF747, LGALS13, PSME1, ARID3B, OR2J2, IFNA7, CPSF1, INPP5E, PTPN1, G6PC2, VIL1, S1PR2, MED24, TMSB15A, KRTAP4-7, RDH16, CCDC87, GNL1, AGPAT4, AGFG1, PSMC2, AFF1, DRG1, CAPN10,
C3orf36, WNT10B, PRKCD, SLC25A40, MAP4K2, HSPA8, CYP2B7P, TMEM212, IFNA16, CYP2C19, ADRM1, ANKRD34C, TFEB, NPEPL1, UTP3, MAP3K8, LOC79999, SYN3, GDF11, PABPC1, RAB11FIP3, TLE1, DIPK2B, MLEC, P4HA1,
GRN, DENND1B, TFF1, SLC16A7, OR10H3, MPP3, BAG6, SOCS3, PVT1, REM1, PUF60, HEATR6, LOC100131510, CDR2, TTBK2, P2RY4, TEX13B, PPP1R3D, SENP2, GPR153, HYDIN, NPAT, ZIC4, AIPL1, HERC3
